Organism: Homo sapiens
Source: Enrichr library HDSigDB Human 2021
Set type: gene signatures collected for Huntington's disease research
Resource: https://www.hdinhd.org/

Genes (15):
RAD17, WASH6P, NOSIP, WASH2P, PRR16, YDJC, NR1D1, BRICD5, RAB27A, ATRAID, WASH4P, GPR157, WASHC1, WASH3P, RWDD2A

Gene set: Genes Up-Regulated In iSPNs Of 3 Mon HdhQ50 Vs HdhQ20 PMID32681824
Study: PMID:32681824
